# Phenytoin (sodium)_A498

Organism: Homo sapiens
Source: Harmonizome dataset Tahoe Therapeutics Tahoe 100M Perturbation Atlas
Set type: drug perturbation
Association: gene-drug perturbation associations by differential expression of gene following drug perturbation
Measurement: gene expression by RNA-seq

Phenytoin (sodium) perturbation in A498 cell line (Tahoe Therapeutics)

Increased expression (100):
- IGFBP3 (insulin like growth factor binding protein 3)
- MYH9 (myosin heavy chain 9)
- KCNMA1 (potassium calcium-activated channel subfamily M alpha 1)
- FAT1 (FAT atypical cadherin 1)
- FLNA (filamin A)
- PLEC (plectin)
- EEF2 (eukaryotic translation elongation factor 2)
- LOC112694756 (uncharaterized LOC112694756)
- FTH1 (ferritin heavy chain 1)
- GPC6 (glypican 6)
- FRMD4A (FERM domain containing 4A)
- SERPINE1 (serpin family E member 1)
- NDRG1 (N-myc downstream regulated 1)
- EIF4H (eukaryotic translation initiation factor 4H)
- TRIO (trio Rho guanine nucleotide exchange factor)
- SOD2 (superoxide dismutase 2)
- NAV2 (neuron navigator 2)
- KLF7 (KLF transcription factor 7)
- CXCL8 (C-X-C motif chemokine ligand 8)
- CADM1 (cell adhesion molecule 1)
- YWHAQ (tyrosine 3-monooxygenase/tryptophan 5-monooxygenase activation protein theta)
- KIRREL1 (kirre like nephrin family adhesion molecule 1)
- SPTBN1 (spectrin beta, non-erythrocytic 1)
- GLS2 (glutaminase 2)
- HSP90AB1 (heat shock protein 90 alpha family class B member 1)
- ABCA1 (ATP binding cassette subfamily A member 1)
- COL4A2 (collagen type IV alpha 2 chain)
- IGFN1 (immunoglobulin like and fibronectin type III domain containing 1)
- MDM2 (MDM2 proto-oncogene)
- ABTB2 (ankyrin repeat and BTB domain containing 2)
- DENND2B (DENN domain containing 2B)
- ACTN1 (actinin alpha 1)
- ZMIZ1 (zinc finger MIZ-type containing 1)
- RNF213 (ring finger protein 213)
- ATP13A3 (ATPase 13A3)
- ANXA2 (annexin A2)
- FN1 (fibronectin 1)
- PPP1R15A (protein phosphatase 1 regulatory subunit 15A)
- SF3B1 (splicing factor 3b subunit 1)
- ITGA3 (integrin subunit alpha 3)
- SURF4 (surfeit 4)
- RPS4X (ribosomal protein S4 X-linked)
- PPP1R15B (protein phosphatase 1 regulatory subunit 15B)
- OSBPL3 (oxysterol binding protein like 3)
- TNFAIP2 (TNF alpha induced protein 2)
- SLC39A14 (solute carrier family 39 member 14)
- CALR (calreticulin)
- SRRM2 (serine/arginine repetitive matrix 2)
- SND1 (staphylococcal nuclease and tudor domain containing 1)
- VCAM1 (vascular cell adhesion molecule 1)
- RPL3 (ribosomal protein L3)
- HDLBP (high density lipoprotein binding protein)
- PTPRJ (protein tyrosine phosphatase receptor type J)
- FLNC (filamin C)
- SMAD3 (SMAD family member 3)
- TNFRSF10B (TNF receptor superfamily member 10b)
- AP2M1 (adaptor related protein complex 2 subunit mu 1)
- ANXA5 (annexin A5)
- ZFAND3 (zinc finger AN1-type containing 3)
- SLC6A6 (solute carrier family 6 member 6)
- ITGB1 (integrin subunit beta 1)
- ANKRD11 (ankyrin repeat domain 11)
- NCOR2 (nuclear receptor corepressor 2)
- RUNX2 (RUNX family transcription factor 2)
- CNOT1 (CCR4-NOT transcription complex subunit 1)
- ABTB3 (ankyrin repeat and BTB domain containing 3)
- SHB (SH2 domain containing adaptor protein B)
- FMNL2 (formin like 2)
- CTBP2 (C-terminal binding protein 2)
- TUBB (tubulin beta class I)
- SEPTIN9 (septin 9)
- AKT3 (AKT serine/threonine kinase 3)
- DNAJB6 (DnaJ heat shock protein family (Hsp40) member B6)
- AGAP1 (ArfGAP with GTPase domain, ankyrin repeat and PH domain 1)
- MICAL3 (microtubule associated monooxygenase, calponin and LIM domain containing 3)
- GRB10 (growth factor receptor bound protein 10)
- LRRC59 (leucine rich repeat containing 59)
- SP3 (Sp3 transcription factor)
- SORCS2 (sortilin related VPS10 domain containing receptor 2)
- NEK6 (NIMA related kinase 6)
- CMIP (c-Maf inducing protein)
- PML (PML nuclear body scaffold)
- BIRC6 (baculoviral IAP repeat containing 6)
- SDCBP (syndecan binding protein)
- DDIT4 (DNA damage inducible transcript 4)
- ANKRD10 (ankyrin repeat domain 10)
- TLN1 (talin 1)
- EGFR (epidermal growth factor receptor)
- CALU (calumenin)
- TMBIM6 (transmembrane BAX inhibitor motif containing 6)
- LASP1 (LIM and SH3 protein 1)
- ITPR3 (inositol 1,4,5-trisphosphate receptor type 3)
- KIRREL3 (kirre like nephrin family adhesion molecule 3)
- CHST11 (carbohydrate sulfotransferase 11)
- HPCAL1 (hippocalcin like 1)
- TNS1 (tensin 1)
- YKT6 (YKT6 vesicular SNARE protein)
- RAD23B (RAD23 nucleotide excision repair protein B)
- LPP (LIM domain containing preferred translocation partner in lipoma)
- HSPA8 (heat shock protein family A (Hsp70) member 8)

Decreased expression (100):
ASPH, GAPDH, FTL, PTMA, RPS6, HSP90B1, ZFP36L1, NAMPT, MT2A, TFPI, TXNRD1, B2M, SPARC, RPS2, EXT1, NRIP1, NUCKS1, UBC, MAP1B, CCL2, CALM2, TPT1, UGCG, PLOD2, HLA-B,
LITAF, AKAP9, GCC2, RPL28, UBXN4, RPS24, CDCP1, NUFIP2, CA12, P4HB, RPL19, MTDH, TMSB10, IFI44L, IFIH1, NRP2, IMMP2L, EIF1, ZSWIM6, HSPB1, SETD5, RPS8, TOP2A, IFI16, S100A10,
ACTR2, RPS27A, GCLM, IFIT3, ASPM, CHCHD2, WASL, EIF2AK2, EIF5B, GOLGA4, EFNA5, CKAP4, NPM1, H3-3B, TUSC3, GOLM2, RPLP2, ZBTB20, FUS, TUBA1B, IRF2BP2, IFIT2, CBX3, EFCAB14, SELENOF,
PPIG, DCBLD2, SQSTM1, ANP32B, RPS5, MYADM, RRBP1, HIF1A, IGF2BP3, NF1, RO60, CP, NSRP1, ANLN, STAT1, TRIM56, RPS13, PARP14, CADPS2, LY6E, NAP1L1, R3HDM1, ARL6IP1, EML4, PAFAH1B1
